PRKX
Homo sapiens, Harmonizome dataset CM4AI KOLF21J CRISPRi Gene Perturbation Atlas

protein kinase, X-linked. This gene encodes a serine threonine protein kinase that has similarity to the catalytic subunit of cyclic AMP dependent protein kinases. The encoded protein is developmentally regulated and may be involved in renal epithelial morphogenesis. This protein may also be involved in macrophage and granulocyte maturation. Abnormal recombination between this gene and a related pseudogene on chromosome Y is a frequent cause of sex reversal disorder in XX males and XY females. Pseudogenes of this gene are found on chromosomes X, 15 and Y. [provided by RefSeq, Feb 2010] (NCBI Entrez Gene Database, 5613)

Set type: gene perturbation
Association: gene-gene perturbation associations by differential expression of gene A following perturbation of gene B
Measurement: gene expression by RNA-seq

Increased expression (257):
GFRA3, CLCF1, FUT3, MAEL, TWIST1, NHLRC4, PAG1, CALCA, CAPN11, DXO, TMPRSS11E, SV2C, AGTR1, GAGE10, EDN2, ADGRE3, PKD2L1, SH2D1B, C10orf105, GREM1, STOML3, SOX30, PGAM2, STYXL2, ETV2,
IL33, ERAP2, ABCA4, TUBB8, ASB10, RSPO1, XCL1, NEU4, GJB5, SLC15A4, OTUD6A, FSCN2, CDKN2B, PROB1, PCDHB6, RNASE7, FAM81B, DIRAS2, SPINT3, TNIP3, MAGED4, SOWAHB, CPLX3, NPIPA3, MRC1,
HBZ, B3GNT9, B3GNT8, CPB1, OXCT2, OR2AJ1, REN, UNC45B, UBE2U, LVRN, CYP4F12, TPPP, ZNF558, ZNF556, TAS2R10, LOC124905976, SFTPA1, TMOD4, MCHR1, GPR35, RD3, LMNTD1, OR52E4, OR7D2, COX8C,
HAL, OR10AG1, HBG1, SQOR, LOC114841035, PNMA6F, SPEGNB, FAM237A, PPIAP39, CIMAP1B, SERTM2, NFILZ, KLF18, JAML, CCN3, PLEK2, VCX3B, PCDHB10, PRB2, HDC, SRL, HRH4, TSHB, TXLNB, CARD18,
CHRNG, SIGLECL1, NPPB, TMIE, CFAP99, C9, FOXI2, EXOC3L4, TLR7, CATSPER1, CD79A, LIX1, OLAH, NXPE2, IRF2, CLDN2, KNG1, TMEM184A, ZNF366, GP5, EFCAB3, PIH1D2, DGCR6, KLF2, IL21R,
SLC6A17, CPA2, CCDC27, IFITM5, EXTL1, LRTM2, PCDHGB1, PCDHGB2, TFAP2A, IL17REL, FNDC8, KCNK7, ERICH3, OR56A3, TMEM204, LCNL1, MUC16, SEC14L3, PRDM9, NYX, SLC25A34, TYR, GPR150, ESPNL, LAMB4,
PCSK6, FKBP1C, DRC1, GOLGA8H, NT5C1A, VAV1, NOG, EGR3, KLK4, CFAP47, HK3, ABCB1, IL9R, ITGB7, ANKRD53, CRHBP, PHACTR3, APOD, FCN3, DMRTC1, DUOXA1, GHRH, LYZL4, PSMA8, SIDT1,
MSANTD1, ANGPTL3, TUBAL3, MAGEB17, C17orf107, NGB, CD34, MLC1, ALOX15B, IL12A, NPR3, LRRC32, ELMOD1, OPTC, KAT14, YRDC, HAUS5, EGR1, FSAF1, GRIN2C, SLC16A12, TMEM154, PDCL3, KIAA0586, CCDC154,
RP1, CA4, SMIM22, TNS1, TGFBR1, ERMARD, RACGAP1, LGR6, GOLGA6C, DMD, TUNAR, C5orf34, COL18A1, SIRT2, MTFP1, MOG, TRPC7, PIAS4, GRM4, WAS, PLA2G10, LOC122539214, WDR93, ALX3, RMND1,
ZNF791, STX5, TTC31, ESR2, TTC13, RAB43, ISY1, TOP2A, ABCA5, RABGGTB, SLTM, MPV17L2, ARHGAP22, PLIN5, CHRM2, PLCD1, ZNF707, PRSS16, DNAJC27, EML1, BRAP, IGSF3, NR4A2, WARS2, EGFL6,
COL6A1, BCL2L2, TMEM97, PITPNB, LIG3, APELA, PCYT1A

Decreased expression (142):
SH2D5 VWC2L ZNF688 UGT1A8 TTC21A RHOV FBXO15 RHPN1 SLC5A10 LASP1NB EFNB1 PRKX UCN TMEM150B PPBP GPR50 CD177 HES4 CMPK2 KCNRG TTLL9 ATP1A4 CHRNB2 IRX3 TMEM88
BAIAP3 CTF1 SMIM17 DLK2 LTB WDR64 KLB AANAT MEIS2 EPOP SP100 SLC22A24 FER1L6 LIME1 OPRK1 LGSN NOTO C1QL2 TMEM151A DPRX HLF SLC35A2 HNRNPA1L2 KCNJ12 CTDSP1
ZNF423 KDM6A MBD4 ACVR1B RNFT2 CFAP57 MEMO1 CSNK1E PPA2 NECAP1 SDR42E1 ARMC5 TXNRD2 DUSP2 UCHL3 SLC22A2 TSFM KCND2 CCDC62 OTX1 ZFP36 EEF1AKMT2 ZNF287 CBY1 CCDC32
HNRNPH1 TCF19 KCTD11 BBS12 DBR1 SNORC SLC10A7 TMEM253 LTB4R IRAK1BP1 SLC22A1 PLEKHN1 C1R ERG28 BPNT1 NHLRC3 COLGALT1 FGFR3 MIOS ZNF511 UCHL5 DCLRE1B RELL1 TFPI2 SUPT7L
E2F6 PSMC4 MYCN CARD14 COL14A1 MCRIP2 FAM219B ATP5MK ST8SIA4 NCR3LG1 SIVA1 SPX KCNH6 SMN1 COA4 RMND5B UQCC4 MCCC1 HNRNPU BCAP29 SASS6 ZWILCH NAF1 NOC4L VARS2
NIP7 ZNF572 UQCC3 SLC25A48 HOMER2 TVP23C LMNB2 FEN1 PABPC1L CXCL12 RAB17 WASL FRMD6 FITM2 TMEM269 TRIM45 AKNA
